Organism: Mus musculus
Source: Enrichr library RNAseq Automatic GEO Signatures Mouse
Set type: genes differentially expressed between conditions of a GEO RNA-seq study

Up-regulated or higher (250):
2610005L07Rik 2810021J22Rik Abat Abcc5 Abcg1 Abhd5 AC109138.1 Acp3 Adam11 Adamts14 Afap1l1 Akap5 Akirin1 Angptl2 Ankrd11 Ankrd50 Ankrd55 Ankrd6 Ap3m2 Apol7e Appl2 Arhgap30 Arhgap9 Arid3a Arid3b
Armc7 Atl2 Avpr2 Bach1 Baiap3 BC002163 BC049352 Bcat2 Bcl6 Brd1 Brsk1 Carns1 Cep95 Cers4 Chrna9 Clec12a Clec16a Cmah Cnga1 Coro7 Crk D430041D05Rik Dclre1c Dop1b Dst
Ehd3 Elovl6 Entpd4 Epb41 Etnppl Fam117a Fam169b Fam177a Fam177a2 Fam222b Fas Fbrs Fbxl18 Fbxw10 Flvcr1 Fndc9 Foxo1 Frmd4b Fxyd4 Gimap7 Gm10709 Gm12258 Gm12345 Gm13841 Gm14305
Gm16867 Gm21451 Gm26992 Gm3375 Gm38241 Gm42857 Gm4994 Gm5380 Gm5739 Gm5828 Gm5896 Gm6072 Gm7658 Gm8210 Gpat3 Gpr132 Gpr55 Gramd2b Grap2 Gse1 Gsn Has2 Haus3 Hdac1-ps Herc3
Hexd Hrh3 Hs6st1 Hsd17b11 Hsd17b7 Ica1l Ifi204 Ifi211 Iftap Il10ra Il18r1 Il2ra Inka2 Inpp5k Irf2bp2 Itgam Itk Itpr1 Jakmip1 Kdm6a Klf3 Klf7 Klrb1c Kmo Lca5
Loxl2 Lpp Lrig1 Lypd6b Lzts1 Macir Man1c1 Map3k19 Map3k20 Map4k5 Pcm1 Mbd6 Mbnl2 Mcl1 Mctp2 Mef2d Mier1 Mmachc Mroh1 Mtus2 Myl10 Myo1f Nabp1 Narf Nbeal2
Nckipsd Ncoa4-ps Nfatc2 Nfia Nhsl2 Notch4 Nxpe3 Pak6 Pakap Pan3 Pag1 Patj Patz1 Pierce2 Pls1 Plxna1 Pmepa1 Podnl1 Polm Ppef2 Ppm1k Ppp1r3b Prag1 Prr29 Prrt2
Ptpre Ptprk Rag1 Rap1gap2 Rasa3 Rasgrp4 Rbm38 Rcsd1 Rhoh Rimkla Rnasel Rnf44 RP23-317B21.2 Rragd Rsrp1 Slc17a5 Slc25a37 Slc27a1 Slc35d1 Slc39a6 Slc43a2 Slc49a4 Smyd1 Snai3 Snhg11
Sp140 Spats2l Spns1 Spo11 Spsb1 Srp54a Srp54b Ssh3 Stambpl1 Stard4 Stard5 Stat4 Steap4 Tbl1x Tbl1xr1 Tecpr1 Tent5a Themis Tiparp Tle2 Tle6 Tlk1 Tmcc1 Tmprss4 Tnr
Traf1 Traf4 Trav14d-3-dv8 Trav15-1-dv6-1 Trav6d-7 Trav6n-7 Trp53inp1 Tuba8 Ube2d1 Ube2h Ubl5 Uspl1 Utp25 Uvrag Vps13c Wdfy4 Wfs1 Wipf1 Xkr6 Zc3h12b Zdhhc14 Zdhhc5 Zfp345 Zfp408 Zfp532

Down-regulated or lower (248):
1700025G04Rik, 4930523C07Rik, AB124611, Abhd8, Acot7, Actg1, Adgra3, Adora2a, Aldh7a1, Amfr, Ankrd13b, Ano10, Ap2b1, Arrb1, Arvcf, As3mt, Atic, Atxn10, B3gnt2, B4galt5, BC147527, Bcap31, Bri3bp, Cand2, Ccdc91,
Cct3, Cd24a, Cd44, Cd96, Cdk4, Cdyl, Celsr1, Cers2, Chdh, Chpf, Cnn2, Crlf2, Crtap, Ctnnbip1, Ctps2, Cuedc2, Cul7, Cxxc5, Daam1, Dab2ip, Ddah2, Ddx11, Ddx3y, Decr1, Dph3,
Drap1, Dstn, Efna4, Eif1b, Eif2s3y, Elp3, Ephb6, Epsti1, Erdr1x, Ergic1, Esd, Exo5, Faim, Fbl, Fbxw8, Fis1, Fkbp4, Gfi1, Gfra1, Glipr2, Glod4, Glrx, Glrx3, Gm12715, Gm13394,
Gm15501, Gm15710, GM28048, Gm5913, Gm6104, Gm6344, Gps1, Gusb, H1f0, H2-Ab1, Hdac3, Hdhd5, Hmgn1, Hsd17b10, Hsph1, Idh3a, Igsf3, Il12rb2, Il3ra, Iqsec1, Isyna1, Itga6, Itga9, Jade2, Jun,
Jup, Kat5, Kctd1, Kdm5d, Kif13a, Klf2, Lasp1, Ldlrap1, Leprot, Litaf, Lmo4, Lpar2, Lrrc23, Ltv1, Lyn, Maged2, Map3k4, Mapkapk2, Marcksl1, Me2, Mfge8, Mfhas1, Mgrn1, Micu2, Mid1,
Mphosph6, Mrpl52, Mrrf, Msra, Mthfd1l, Mtx2, Mybbp1a, Nhsl1, Nlgn2, Nln, Nme1, Myc, Npas2, Nphs2, Npm3, Nsun2, Nt5c3b, Ntn1, Nubp1, Nucb1, Nudt19, Nup93, Nwd1, Oaz1-ps, Odc1,
Olig3, Id3, Otud7b, Ovca2, Oxct1, P3h4, Pabpc4, Pacsin2, Papss2, Pbx4, Pcbp4, Pebp1, Pgrmc1, Pink1, Pitpnm2, Pak1, Plcg2, Plekhg5, Plekho1, Plin2, Podxl2, Pomp, Ppie, Prkar1a, Psat1,
Psmb6, Ptk2, Ptms, Pwp2, Rab6b, Rap1gds1, Rcn1, Ripk3, Rnaset2b, Rpl35, Rpl35rt, Rpsa, Rrp12, Rxra, Sall2, Septin11, Septin8, Set, Sh3rf1, Siral2, Slamf6, Slc12a2, Slc25a13, Slc29a1, Slc35f2,
Slc36a4, Slc3a2, Smarcb1, Smo, Smyd5, Snx25, Sort1, Spg21, Spn, Spry1, Sqor, Srm, St13, Tbca, Tdrd5, Tesk1, Thap4, Timcc, Timp2, Tmco4, Tmem254, Tmie, Tmx2, Tomm40l, Tor2a,
Trbv13-1, Trbv13-2, Treml2, Trmt6, Tspan5, Tsr2, Ttc27, Ufc1, Uqcc2, Urgcp, Usp11, Uty, Vat1, Vim, Vwa5a, Vwa8, Xpot, Zbtb39, Zfp784, Zfpm1, Zmat5, Zmiz1, Zmym3

Set: Histone Deacetylase Required Efficient GSE72917 1
Study: GSE72917
